Adamtsl2 Missing Link Ss-Catenin GSE66848 1
Mus musculus, Enrichr library RNAseq Automatic GEO Signatures Mouse

Study: GSE66848
Set type: genes differentially expressed between conditions of a GEO RNA-seq study

Up-regulated or higher (250):
9930111J21Rik2, Aars2, Acad9, Actn4, Adam8, Adamts1, Adamts9, Ahnak2, Akap9, Akna, Aplp2, Apoo-ps, Arcn1, Arf4, Arhgap17, Arhgef17, Arhgef2, Arhgef28, Arid4a, Arih2, Arpc2, Arxes1, Asap1, Asnsd1, Aspscr1,
Atp2b4, Atxn2l, Axin1, B3glct, Bcl7b, Cacybp, Cd164, Cdc42ep1, Cfap20, Chtop, Cibar1, Cimip5, Cisd2, Cmtm7, Cnn3, Col15a1, Cpeb4, Cpsf6, Cramp1, Crlf3, Cry2, Csgalnact1, Ctnnal1, Cul2, Cul4a,
Dbn1, Dbr1, Ddx42, Dnaaf9, Dnajb6, Dnajb9, Dse, Dusp3, Dut, Ednrb, Ehd1, Eif1, Eif2ak1, Eif4e3, Eif5a, Emc6, Esm1, Eva1a, F2r, Fam107b, Fbrs, Fbxo30, Fhl2, Fkbp1a, Flt4,
Flywch1, Galnt18, GM10800, Gm14494, Gm16531, Gm17132, Gm21769, GM21897, Gm4459, Gm8818, Gpihbp1, Gpr137b, Grb10, Gsta3, Gtf2e2, Gtf2h1, Hells, Hey1, Hibadh, Hmbs, Hmgn1, Hnrnpdl, Hpf1, Hspa1a, Hspa9,
Idh2, Igfbp3, Itga5, Itga6, Itm2b, Itpkb, Ivns1abp, Jak1, Kdelr2, Kiz, Klhl4, Kpna1, Lifr, Lyar, Lysmd3, Maf1, Manf, Map1s, Map2k1, Map2k3, Marchf7, Mast4, Mbnl1, Mbnl2, Mboat2,
Mcm6, Mdm2, Mib2, Mmp2, Mpc2, Mrps15, Msh3, Mta2, Mtpn, Myo7a, Mysm1, Nadk, Nav3, Nckipsd, Ndc1, Ndufab1, Nek6, Neurl1a, Nfe2l1, Nfyc, Nhs, Nme4, Npdc1, Sf1, Osgep,
Pafah1b2, Pcbp3, Pcdh17, Pdia3, Peg10, Pex5, Pfn1, Phb2, Pigt, Pigz, Pitpnc1, Plcb4, Plekhg2, Plekho1, Plpp1, Poldip2, Ppm1j, Prag1, Prkab1, Prkx, Prmt2ip, Prnd, Psmd5, Ptbp3, Pxn,
Rab11a, Ranbp1, Ranbp2, Rapgef1, Rbl2, Rbm39, Rbm4b, Rfc5, Rheb, Rnf19a, Rnft1, Robo1, Rpl13, Rpl13-ps6, Rsrp1, Rwdd4a, Sbno1, Sdf2l1, Sel1l, Serpine2, Sgcb, Sh3glb2, Sik2, Slc25a24, Slc25a3,
Slc5a3, Smndc1, Sptlc2, Srrm1, Srsf10, Ssh2, St7, Stk38, Stub1, Taf2, Tbxa2r, Tcf7l2, Tex10, Tfec, Tfg, Thumpd1, Timm50, Tmed2b, Tmem184c, Tmem185b, Tmem47, Tmem87b, Tnip2, Tns3, Tob1,
Tob2, Top1, Tpst2, Tpt1-ps3, Tradd, Trim11, Trip13, Trpm7, Ubap2, Ube2d3, Ube2i, Unk, Usp33, Uvrag, Vash2, Vps4b, Ypel2, Ythdf2, Ywhah, Ywhaz, Zbtb20, Zcrb1, Zfp326, Zfp706, Zfpl1

Down-regulated or lower (250):
Abcb1a, Abhd2, Abhd6, Ackr2, Adamtsl2, Adgrl4, Adh1, Agrn, Aip, Amot, Amt, Apcdd1, Apod, Aqp11, Arl2bp, Arl6ip5, Arpc1a, Arpc3, Atox1, Atp5mf, Atp5pd, Atp6v0e2, Bex1, Bgn, Bloc1s1,
Borcs8, Ca2, Ccdc28b, Ccdc85a, Cd2bp2, Cd82, Cdh13, Clec1b, Cntnap4, Cox4i1, Csnk2b, Csrp2, Ctnnd2, Czib, Dach1, Ddah1, Ddt, Dkk3, Dpm3, Dynll1, Ecm1, Eef1a1, Eef2, Eif3i, Eif3k,
Ergic3, Esyt1, Fam13a, Flvcr2, Fmnl3, Fn1, Foxf2, Foxq1, Frem2, Gabarapl1, Gja4, Gm10275, Gm12715, Gm13394, Gm15427, Gm15772, Gm1972, Gm4149, Gm7536, Gm8186, Gm8203, Gm9794, Gm9843, Gpr4, Gpx7,
Grb7, Grcc10, H1f5, Hapln3, Hebp1, Hsd3b7, Iah1, Idh3g, Ift70a2, Igfbp7, Itga4, Itm2a, Jag1, Kbtbd11, Klk8, Laptm4b, Lef1, Lmo2, Lpcat1, Lrp8, LTO1, Mal, Maoa, Mesd, Mfge8,
Mogat2, Myl4, Myl6, Naa38, Nampt, Ndrg3, Ndufa2, Ndufa3, Ndufb10, Ndufs6, Ndufs7, Neo1, Nkd1, Nphs1, Nrep, Nsmce1, Ocln, Osmr, Ost4, Palmd, Papss1, Pcca, Pcdh1, Pfdn2, Pfdn5,
Pfkp, Pgd, Pglyrp1, Plaat3, Plekhh1, Plp2, Pltp, Pnpla6, Polr2i, Ppib, Prkcb, Prnp, Psma6, Ptar1, Ptgfrn, Ptgis, Ptprd, Rack1, Rassf9, Rdh11, Rnf168, Rpl10-ps1, Rpl10a, Rpl10a-ps1, Rpl11,
Rpl12, Rpl15, Rpl17, Rpl17-ps10, Rpl17-ps8, Rpl18, Rpl18a, Rpl27, Rpl27-ps3, Rpl28, Rpl28-ps1, Rpl31, Rpl31-ps8, Rpl36, Rpl36-ps12, Rpl36a-ps2, Rpl37, Rpl37rt, Rpl38, Rpl41, Rpl8, Rplp0, Rplp1, Rplp2, Rps10,
Rps11, Rps12-ps3, Rps12l1, Rps13, Rps14, Rps15, Rps15a, Rps15a-ps7, Rps21, Rps23-ps1, Rps24, Rps26, Rps28, Rps29, Rps3, Rps5, Rps8, Rpsa, Sdf2, Sdhd, Sigirr, Sin3b, Slc12a7, Slc16a4, Slc19a3,
Slc1a4, Slc22a8, Slc2a1, Slc31a2, Slc35f2, Slc38a3, Slc39a8, Slc7a1, Slc7a5, Slc7a7, Slco1c1, Slco2b1, Snrpg, Sod1, Spag7, Sparc, Src, Stra6, Sult5a1, Tcf12, Tcf7, Tdrp, Tfrc, Timd2, Tlr12,
Tm2d3, Tmem252, Tmem258, Tmem9, Tmsb10, Tmub2, Tnfrsf19, Tpbg, Tpd52l1, Trf, Trub2, Tsc22d1, Tshz2, Ttyh2, Tuba1b, Tubb2a, Tubb4b, Uba52rt, Uba52, Uqcrq, Urod, Usp50, Vkorc1, Vwa1, Zic2
